Organism: Rattus norvegicus
Source: Enrichr library DrugMatrix
Set type: genes differentially expressed in rat or human cells and tissues after a compound
Resource: https://ntp.niehs.nih.gov/drugmatrix/

Up-regulated or higher (309):
Plac8, Prdx1, Herpud1, RGD1563521, Rbbp7, Dusp11, Akr1a1, Enpp2, Grpel1, Ahcy, Col18a1, Pbld1, Polg2, Perp, Nme1, Rpsa, Pxmp4, Myadm, Fam76a, Ldhal1, Btf3, Hmgcs1, Acadvl, Khk, Emc3,
Asgr1, Hacd2, Azgp1, Isca2, Rida, Calm2, Apcs, Stat3, Slc38a2, Nubp1, Pon1, Acadl, Use1, Cpq, Acsl4, Zeb1, Sult2a1, Cyp51, Jade1, Nupr1, Fetub, Rcl1, Mrpl32, Prdx4, Rnf10,
Eef2, A2m, Bckdhb, Rpl6, Decr1, Gstm1, Gsta3, Fads1, Slc25a30, Gdf15, Hprt1, Upb1, Serp1, Psme1, Plrg1, Vps29, Map2k5, Fbxo9, Net1, Retreg1, Slc22a18, Cebpa, Ctsc, Clec4f, F10, Cp,
Hsd17b2, Rpl10a, Pccb, Fh, Mpc1, Ephx1, Pigr, Acadm, Abat, Acox2, Junb, Rpl32, Mgmt, Proc, Tmbim6, Tst, Sparc, Apoa1, Psmb3, C18h18orf32, Fcgrt, Rpl10, Plg, Serpina3m, Ccl2,
Ivns1abp, Glyatl2, Acly, Cd302, Pgcka1, Srsf5, RGD1565157, H1f0, Gch1, Atp5f1c, Sult1e1, Cib1, Rnf5, Cd63, Orm1, Selenof, Rbp1, Eif3g, Scarb1, Ces1e, Gnb1, Serpina3n, Cldn3, Slc2a2, Cdc42,
Lyz2, Klf9, Naxd, Sephs2, Babam2, Myo1b, Pabir1, Swi5, Cdo1, Hmgn1, S100a9, Serpina11, Npm1, Serf2, Snx5, Ube2g2, Lurap1l, RT1-Da, Xylb, Lamp1, Tmem11, Acat1, Slc25a25, Serping1, Cd74,
C3, LOC498277, Sypl1, Ywhah, Btg2, Sdcbp, Cyp2a2, Txn1, Rps17, Fabp1, Shb, Mbl1, Ndufb8, Sdf4, G3bp2, Pck1, Gadd45a, Vtn, Bri3, Copb2, Acaa1b, Alb, Ugdh, Abcc2, Ubqln1,
Comt, Itih3, Apoa2, Hp, Cdv3l1, Prph, Adra2b, Mrpl17, Fmo3, Tbca, Rdh16, Mat1a, Erlin1, Scp2, Adi1, Rps3a, Ltap1, Mgat4b, Cxcl1, Vkorc1, Psma2, Akr1d1, Ndufa3, Cavin3, Dus1l,
Pgrmc1, Eef1b2, Ldha, Sod1, Havcr1, Spp2, Rps10, Sar1b, Stmn1, Akr1c14, Fads2, Apoe, Rps20, Wbp1l, Hadh, Psma6, C4bpb, C4bpa, Lhpp, Serpina10, Eif4a1, Slc7a9, Cops4, Pnpla2, Hdip1,
Cox7b, Ddc, Akr7a3, Pdia3, Itih4, Gclm, Cpn1, Cstb, Fmo1, Cyp3a23-3a1, Cpt1a, Ca3, Hspb8, Ccs, Ubl3, Ugp2, Rab29, Ube2b, Tpt1, Lcat, Hspa8, Snrpb, Pemt, Atp5mc3, Gckr,
Tyrobp, Cltc, Timm8a1, Pttg1ip, Hmox1, Grn, Cfi, Mgat1, Uox, Anxa1, Atp6v1c1, Wbp2, Ttn, Ebpl, Ggh, Zfp260, Fahd2a, Alcam, Acaa2, Slc37a4, Mfsd2a, Hibadh, Psmb10, Sds, Ndufb11,
Csad, Apoa5, Trir, Minpp1, Atp5pb, Il6r, Cxcl11, Sertad1, Rpl23, Tagln2, Higd2a, Klkb1, Gbe1, Pcsk6, Fgb, Cyp2e1, Nherf1, Slc25a10, Nudt4, Cfap20, Onecut1, S100a16, Foxa2, Tm4sf4, Gne,
Stap2, Ilk, Rps11, Rps6, S100a4, Bsg, HSD3B, Slc38a3

Down-regulated or lower (291):
Abcb11, Abcb6, Abcc6, Acp2, Adamts1, Adh1c, Adhfe1, Adipor2, Adora3, Agpat2, Akap4, Alas1, Aldh3a2, Aldh6a1, Amfr, Ang, Ankrd13c, Arf5, Arhgef19, As3mt, Asic3, Tat, Atp5f1d, Atp5mc1, Atp5mc2,
Atp5mf, Avpr1a, Baat, Banf1, Bkgd, Bmal1, Bola3, C1qa, C1qbp, C5h1orf50, C9, Canx, Capn15, Cd14, Cdc50a, Cdipt, Cela1, Ces1c, CES5, Chchd3, Chpt1, Cideb, Cisd1, Cisd3, Clns1a,
Clp1, Clpx, Clta, Cmbl, Cnot8, Cops9, Copz1, Cox18, Cox5a, Cpb2, Creld2, Csrp1, Ctdsp1, Cth, Cxcl12, Cycs, Cyp1a2, Cyp2c11, Cyp2c22, Cyp2c6, Cyp2f4, Cyp3a18, Cyp7a1, Dapk1, Depp1,
Dgat2, Dnaaf9, Dnajc15, Dnajc3, Dpys, Dstn, Ebp, Eci3, Ei24, Eif4g2, Eif5, Ephx2, Esd, Etfb, Ethe1, Faap24, Fabp7, Fmo5, Ftcd, Fth1, G0s2, G6pc1, Galnt11, Gamt, Gc,
Gck, Gdi2, Ghdc, Gk, Gldc, Glod5, Gnmt, Gnpnat1, Grhpr, Gsap, Gsta2, Gstt3, Gucy1b2, Haao, Hacl1, Hao2, Hmga2, Hnrnpk, Hnrnpm, Hrg, Hsd17b10, Hsd17b6, Hspa5, Hspe1, Ibsp,
Icam1, Id2, Immt, Inhbe, Insig2, Itpa, Ivd, Kank1, Kcne2, Kdelr1, Pnp, Kynu, Lamtor2, Lgalsl, Lman1, LOC100125365, LOC120101643, LOC690768, Lrp1, Lsm5, Lypla1, Lypla2, Macrod1, Manf, Maob,
Mcrip2, Mgst1, Micos10, Mif, Mlycd, Mmp2, Mogs, Mpnd, Mpst, Mrpl16, Mrpl18, Mrpl28, Mrps35, Mrps5, Msrb1, Mtarc1, Mtarc2, Ndufb10, Nedd8, Nipsnap1, Nit2, Nlgn2, Nop10, Notch2, Nptxr,
Nqo1, Nr1h4, Nrep, Oaf, Ola1, Osgin1, Pacc1, Pcca, Pdia4, Pecr, Pex5, Pgam1, Pgap6, Pgk1, Phb2, Phlda3, Pkig, Plpp3, Plpp5, Pmvk, Pnrc1, Pon2, Popdc2, Ppa1, Ppp1r3c,
Ppp4r3a, Prl3a1, Prodh1, Prodh2, Prxl2b, Psma5, Psmb4, Psmd2, Psmg1, Ptcd3, Pts, Pxmp2, Pyroxd2, Rab38, Rarres2, Rbis, Rexo2, Rfc1, RGD1309362, RGD1564906, Rnf128, Rpl29, Rpl35a, Rpl39, Rps15,
Rps19, Rps7-ps20, Rtcb, Scn4a, Sdf2l1, Sdhb, Selenbp1, Selenop, Serbp1, Serpina3c, Sert1, Shmt2, Slc10a1, Slc19a2, Slc25a20, Slc34a2, Slco2b1, Slpi, Smim14, Smpd1, Smpdl3a, Snx3, Sptbn1, Srsf11, Ssna1,
Ssx2ip, Stac3, Stag1, Stt3b, Sult1a1, SULT1C1, Sumo3, Tacr1, Tcp1, Tent2, Tfrc, Tgoln2, Thap3, Tmed7, Tmed9, Tmem14c, Tmem150a, Tmem176a, Tmem204, Tmem205, Tmem256, Tmpo, Tomm22, Tpsb2, Trpm7,
Tsc22d1, Tsen34, Tsku, Ttc13, Tubb4b, Ubl4a, Ugt2b15, Uqcrh, Urod, Uso1, Vps51, Wfdc2, Xpc, Yipf1, Zfand6, Zfhx4

Set: Closantel-22 mg/kg in CMC-Rat-Liver-1d
